GSE202434,GSE202438 13 V 14 TALAZOPARIB HUMAN
Homo sapiens, Enrichr library RummaGEO DrugPerturbations 2025

Study: GSE202434, GSE202438
Set type: genes differentially expressed after treatment with a drug or compound
Resource: https://rummageo.com/

Up-regulated or higher (639):
KCNK5 PFKFB4 DGLUCY HOXA3 PLOD3 KIRREL3 CREB3L3 HLA-DRB1 SMPDL3B NLGN2 CTDSPL CGREF1 REPS2 FAM9B SHROOM2 ST18 FGF1 SLC35C1 CCDC136 ELOVL6 AREG ZNF618 CRISP3 SAPCD2 SARDH
CYP2S1 FHL5 HSPB8 COL17A1 B3GAT1 PLD3 CPZ PRSS21 CEBPB RASA4 FBXO16 BDNF PLAAT5 NUMBL ADGRE2 EGLN3 GNG4 SEL1L3 IL17D SERPINA5 HOXA9 ABLIM3 PLEKHA2 COPS3 CDC25B
SEMA6B MYCN ETV4 CLDN2 TSPAN7 ADRA1D TNN PRUNE2 GNG2 IGFBP3 MFSD2A NTS ACTMAP IL6 SLC43A1 SMIM29 KIF7 SEMA3B RASL10B RGS14 ADAMTS10 PDGFRA F8A3 SLC17A9 APBB1
CNIH3 CYBRD1 AZIN2 ADAM15 ZDHHC11 RAB9B GSAP HTR7 LAMB3 CFH MAPKAPK3 ZCCHC24 CYP11A1 EXOSC6 MLLT3 KLF9 EBF4 TKT HLA-DMA FCMR TSPAN2 KATNB1 HNMT PLIN2 TMEM168
BDKRB2 PRTFDC1 FHOD1 ALPP CLDN11 SELPLG STRA6 PLEKHA6 RPE65 DYSF ATP2B4 IRX3 LUZP2 MYRF PTGS1 PLAT FBXO32 CMKLR1 UNC13D SLC25A42 HIC1 C2CD2L BMPER NFIB BMP4
THBD CFI SPTBN2 TNXB TRIB3 GRAMD1B CPE MLKL C11orf52 SCN5A P2RX1 DIRAS3 PLEKHA4 APOBEC3C ARHGEF1 GTPBP3 LSP1 PYGL HCN2 SLC39A8 RGS16 ZNF853 ADAMTS12 ALDH2 KIZ
CACNA2D3 ATP13A1 PLTP PRMT2IP FAM89A FYN CRACR2A LOC102724560 PFKL COL6A1 HYAL3 FAM86B1 PLIN4 PDE1A NOX3 RLN2 ZCCHC18 COCH GSTM1 CLASP1 SRPX BTN3A3 DDIT4 RAC2 NCAM1
CASP1 PPFIA4 MTURN TSNARE1 CCN3 LAIR2 OLFM1 MGP ANXA8L1 FOXO6 CTPS2 SLC38A5 ENO2 PRICKLE2 ASS1 LYPD6B ATP1A3 TMEM200A MGST1 TPD52L1 KDELR1 DNM1 MOAP1 LGALS12 AMIGO1
CPVL RNF157 MRGPRF TNS4 APOL1 GLB1L2 C3 ZNF415 RIN3 GJA1 AASS CAMK2N1 GPR132 ANXA3 SOX12 SERPINH1 ATP13A2 TIMP2 RNF43 TIMP4 BDH1 TNFSF4 PCSK5 MAPT PALD1
ARHGDIB HLA-DRA LMNB2 LAPTM5 SLC6A8 MEGF8 CACNA2D4 SCARF2 IFT46 EHD2 ZMAT4 FBLIM1 SMARCA4 LOC102724023 OSBPL6 PHGDH ST3GAL5 CCDC71L CILP2 DOK4 INSM1 C4A ALDH7A1 TNS2 LYPD6
SULF2 AQP3 FOSB LITAF CTSC LRP3 USP20 EPHB6 DMTN FCRLB PXMP2 IGFBP5 VIPR1 GYG2 CASP4 GAP43 SPEG SLC18B1 MLC1 PTGES ARAP3 DGKG TINAGL1 TMT1A CPA4
RINL FBXO39 GLDN CARD11 CALB2 HAPLN1 CA12 LYPD1 TCIM SERPINA1 LIPE TAMM41 CYP4V2 PGAP1 SERPINA6 DNAJC22 TSHZ2 SEPTIN4 TXNIP SLC12A8 COL27A1 PMP22 GPR15 MINDY4 TYRP1
CADM4 DUSP2 DNAJC12 EPCAM PRSS12 HLA-DPA1 CALHM3 SMPD3 OAF SELL DPF3 BEND5 ABHD4 SFRP5 MID1IP1 MIMS2 DIO2 ANKLE1 DNAAF11 LTBP3 SBSPON HTRA3 FBRSL1 FOLR2 ZNF362
PCSK9 MAN2B1 CLSTN3 TBC1D3D AKR1B10 GPC1 CAMKV EVI5L LTBR NACAD C6orf141 HOXA11 SERPINE2 RBMS3 GATA6 LARGE1 M1AP SCG2 PLAUR DMBT1 DPYSL3 CCDC69 CCDC33 CHRNA9 RTN4RL2
SLC20A1 GAA DOC2A PDK3 IRX5 ANKRD1 TNFSF18 ST3GAL6 SCUBE1 TSPAN6 BMX DCN TMEM8B HR SORBS3 CD74 SRGN OXSM IKBKE CREB3L1 SLC44A1 B4GALNT3 SYT12 CST7 FAIM2
EPHX4 HBE1 CREG1 AGRN NOVA1 SLC37A2 SH3TC1 CHI3L1 CYB561 NSMF MATN2 MAP3K7CL TCN1 CDKN2A NCOR2 HPDL ECM2 TRIM15 JPH1 PROSER2 MAG SLC2A3 NDP GFPT2 SCARB1
BDH2 GATA3 MAL2 AADAC NR1D1 SPARC MARCKS GYS1 RORA SPATA4 TFR2 ODAM MAOA ADAMTS14 PDCD1LG2 BTN3A2 CIITA RGS7 C4B SORCS2 OBSL1 DOCK6 MDFI RGS3 RGS5
MOCOS C1R BCL3 TNFSF10 RHOBTB2 NBEAL2 ANGPT4 PRSS58 RGS1 SLC1A5 F8A2 SMOX NUP210 LAMA4 EVI2A EVA1A ZNF671 USP2 MEGF10 GFOD1 PPM1K DUSP4 CISH CHPF GGT7
PID1 HLA-DMB ZNF219 GABRE TGFB1 GPT2 CST4 WSCD1 TMEM59L BCKDHA F2RL3 HLA-DRB3 CHL1 ERCC2 MX1 PTGIS TRPV4 LIAT1 SLC6A9 CERCAM FLNC COQ8A SLC25A23 PTGFRN ADAP1
HLA-DRB5 INPP5J ABCA2 TRIP6 ZNF395 SERPINF1 MACROH2A2 AKR1C3 GNPDA1 TXK CHST1 POSTN TMEM229B FAM20A OR2T8 TSPAN9 ZBTB47 CASP10 PCYOX1L GCNT1 PLCD1 BRINP1 BACE2 SLC9A9 SCAP
NREP EGR1 AK5 RAB3A BMP1 ENOX1 ANKRD30B COL3A1 COL13A1 TENT5A SYTL4 MARCHF3 CTHRC1 COLEC10 MEST TUSC3 TBKBP1 SLC43A3 MMP11 RFLNA TRABD2A GBP2 HLA-DQB2 RFX8 PRSS2
NTF3 TSC22D3 EXT1 ACVR2B KLHL26 SLC27A2 SLC1A7 BICRA EXOC3L2 WNK2 ITGA7 IFI44 CDKN2B PYROXD2 IGSF9 ASIC1 APOL3 LETM2 ADAMTSL4 EFNA5 DNAH2 SIX3 IFI16 GPSM1 LTBP4
PRR5L RIPOR1 UBE2L6 AMPD2 COL1A1 ANKH RRBP1 LRFN1 SLC16A10 TMEM98 SFXN3 XKR5 CDK18 PCED1B FOS P2RX5 ACSL5 GFRA3 IL1R2 EPB41L1 SIX2 RAB38 C1S NLRC5 RBM47
FOXP1 HERC6 BAMBI ANXA10 APCDD1L PARVG CCDC102B GALNT14 C1QTNF1 MTARC1 BMP7 PSAPL1 UBA7 INSR ULBP2 TSKU RUNX3 RGS2 FKBP7 LGALS3BP TSPAN8 UGT1A6 COL7A1 AIF1L PNPLA4
HSD11B2 LRRC8E MPP3 CA9 CFB NDRG2 ASPNAT MARCHF9 ZNF385A TSPOAP1 SLC9A5 CCDC3 ZFPM1 SELENOP VCAM1 MYOM3 SDR42E1 CARMIL3 GALNT6 UNC13A CYGB GOT2 GALNT9 ALDH3A1 PAX8
PROM1 MUC5AC TIMP3 CCDC80 BCAM PANX2 EFNB1 MMP1 KCNK1 LARGE2 PDE4D ZNF703 RERG C3orf80

Down-regulated or lower (529):
RAB6B, IQCK, HOXC6, SOCS2, AP1S3, GRAMD2A, KCMF1, SPOCK2, ECEL1, RET, COL11A1, NUP62CL, LY6K, SLC9A2, SEMA4B, HOXB8, EOMES, CYS1, RBM24, CEP70, CES1, MEF2C, FOXE1, DIRAS1, WSB2,
ZNF546, HHIPL2, CHDH, PDGFB, CRACR2B, SYCP2L, HOXB13, CPM, CACNA1H, LNX1, PRAME, AGR2, SARM1, CADPS2, COL4A2, DSC3, PTPRH, MRPS10, CARD18, SNAP91, LLGL2, ELAC1, RIPPLY2, SCUBE3, TDRP,
VXN, EYA1, MCTP1, MYH14, CD59, DLL3, B3GNT6, SFRP1, WNT9A, CSPG4, INTS6L, TM4SF1, CDKL2, TFPI2, C2orf76, OLFM2, CCDC90B, TSPAN15, KCNK3, SMIM14, XKR9, PLAU, FOXC2, GATA5, GCNT2,
TNFRSF11A, MEDAG, KCTD14, CRABP2, POTEI, DPYSL4, CDPF1, KRT15, IQUB, CTSH, HMX2, RGS20, GDF10, CD24, SUSD2, MXRA8, TSPYL5, PLAAT1, SPSB1, GLIPR1L2, BNIP3, TMBIM4, ECSCR, KCNJ2, CACNG7,
SERPINE1, EFEMP1, PCDH20, CBLN2, DRD2, BARX1, HOXC9, H3C7, ARSI, ESX1, PLCH2, CSRP1, SNX24, TRO, TP53TG3F, CEP43, TBX18, COL5A1, FAM43A, FZR1, PPP2R2C, PF4V1, HOXB6, PERP, VIM,
POPDC1, SLC29A1, HOXC11, VSTM1, CCDC92, REXO5, NRG2, DIO3, TNNT3, SPTSSB, TRHDE, RNF182, NAP1L2, PPP1R1B, PSMC4, BMP5, CYSTM1, MAGED4, IGF2BP1, ACP7, CCL2, TSPAN13, MUC3B, MAPK8IP2, ADHFE1,
VEGFC, FCGBP, CPPED1, EID2, FBXO27, SLC2A8, ZNF626, CFAP58, MLF1, HAPLN3, RADX, OCLN, TRIM47, BASP1, GPR39, TMEM255B, CLDN7, BIRC3, RASGEF1A, CA8, EML1, NRG1, TMEM278, CACNG4, HFE,
XKR7, TRAF1, EID3, GPRIN2, DENND3, GNA15, TMEM220, MYEOV, CEP57L1, PXDC1, GJB2, ARHGEF6, TWIST2, PCDH9, LIN28B, ELMOD1, CPEB1, PCLAF, EEF1AKMT2, PCDH18, ROBO1, KDF1, PTK6, PAX2, CNN1,
KLHL14, CNRIP1, GDA, TPSG1, RGS17, PTCHD3, FBXO6, BCAS1, ATP8B3, TBX1, KIF1A, FMN2, MYPN, GRK1, TBC1D3G, NOL4, KIF26A, TMEM47, TRNP1, CEND1, DNAH5, EZR, SQOR, MAP3K14, NFKB2,
SPOCK3, SNCA, ZNF568, RNF180, RHOD, FBXO17, CBFA2T3, CYP27C1, STAT5A, HYLS1, ELFN1, ARHGEF35, TRAM1L1, WNT5B, PRDM16, MED29, NECAB1, DEPP1, NTAN1, ONECUT3, SUPT5H, FA2H, SGSH, ZNF804A, CCDC150,
ZMAT1, NRIP3, PXDN, IMPG1, RIGI, ZNF518B, NTN1, PHETA2, CACNA1D, L3MBTL4, LRRC71, HOXD4, LINGO1, MMP14, HBQ1, GNB4, SLC16A2, LAMC3, GSN, ADM, DYRK1B, COL5A2, MOCS1, CACNA1B, TEX30,
ECHDC3, ADAMTS1, H2AC4, BCL2L10, TSPAN5, STAC, TPM1, STX11, TENT5C, BICDL1, ITPRIPL1, KIF20B, C1orf52, PLEKHG2, CAPZB, CCDC89, HMX3, C8orf88, FGFR2, ID3, CABYR, B3GNT7, ZNF365, PCDHA12, ITGB4,
PRSS22, BCL2A1, C10orf88, GPIHBP1, THY1, THNSL2, CACNA1G, PDE10A, SLC47A1, CD83, KPNA7, CD70, PAF1, GLRB, TCF7L1, OXTR, SOX21, NGRN, EPB41L4B, AFAP1L2, SLC16A14, FAM110B, HOXC13, NAP1L5, MFAP2,
EGFLAM, OIP5, GARIN2, TBC1D30, PYCARD, BARX2, HMGA2, COPS5, CD47, GAB3, ZSCAN23, RAD21L1, ARHGEF5, HOXB4, UPK1B, SLC35F3, AVPR2, SPECC1, A4GNT, MCMDC2, BEGAIN, NGEF, ZNF813, OSTM1, ATG5,
MALL, MRAP2, AADAT, PLCE1, BTNL9, HS3ST6, ETS2, MMP7, MFGE8, SAMD4B, CCDC8, COL26A1, B4GALNT1, STOX2, CLVS2, B3GALT4, NXPH2, FANK1, COXFA4L3, DUSP22, HAP1, HOXC12, AKT2, DMAP1, ZNF780A,
SNX7, CHEK2, EID2B, LRFN5, TAF12, FKBP1B, CCDC87, DLGAP1, ZNF239, IFRD1, STC2, MAGEH1, POTEF, NEK11, EFCAB13, PTPRS, TDRD5, SHOX2, FIBCD1, RAB39A, PLEKHH2, JAM3, EEPD1, NXPH3, TMC7,
DRC8, ALPG, ZNF582, SCAND3, CXCL1, FAAP100, GABRB1, ANXA2, DNAJC9, DBNDD2, BEX4, ZNF513, NABP2, FADS2, MMP2, MMP16, EFCAB8, LRRC14B, ARMCX2, NKAIN2, MDGA1, FBLN1, SLFN13, HOXC10, FHL2,
CCN5, MISP, DRC10, TMEM14A, TENT5B, PATE2, WNT7B, MAP3K10, PPM1E, CLSTN1, CHD6, LOC102724652, LTB, YBX2, LXN, LYNX1, SCNN1B, MUS81, SLIT3, RCSD1, LRRC28, H2BC4, TRIP4, KMO, PPFIBP2,
ODF2L, HOXD3, ALPL, CCM2L, EFHD1, OPRD1, ARHGAP4, CUX2, HDAC9, MST1R, NEK3, ABCC2, SLC26A11, TMEM9B, POPDC3, ZNF287, ZBED5, MGAT5B, ZNF449, RASL11A, DNAI1, KCNMA1, RAPGEF3, SCNN1G, SDC1,
NKAIN4, BAIAP2L1, ARL4C, PKIA, MICB, WBP1L, AFAP1L1, CUTC, TOX2, SMAD4, SPINT2, TMEM26, RASL12, HES2, GRHL3, SLC6A17, HSD17B8, RAB39B, PADI2, FOXA2, IL17RB, RTKN2, CABCOCO1, KCNQ5, MFAP3L,
ELOVL2, PCDHA11, C1QTNF12, BMP6, TSTD1, OR2A7, KRR1, SYNE1, CDH18, ZFP2, NUAK2, CUEDC1, MOSPD1, PLPPR3, SYT9, CENPVL3, NT5E, SH2D5, PDHX, ZNF354A, LDHB, GRIP2, REXO2, COL6A2, CDH15,
CYB5R2, HMOX1, RAP1B, MX2
